Organism: Homo sapiens
Source: CM4AI KOLF21J CRISPRi Gene Perturbation Atlas, Harmonizome

Up-regulated genes (230):
AARSD1 ABCC11 ABHD1 ACER1 ACSM5 ADAP1 ADGRF5 AGXT2 AHI1 ALDH3A1 ALG11 ALPG ALX3 AMHR2 AP4S1 APOD AREG ASB5 BDKRB2 BPIFB4 BRCA2 BRDT BRF1 C13orf46 C19orf84
C20orf173 C21orf91 C5orf22 CALHM4 CALN1 CARD16 CATSPERZ CBLN1 CCDC122 CCDC9B CD160 CD40 CDH9 CEACAM8 CELA3B CELF3 CERS3 CFAP107 CFAP206 CFAP299 CHRFAM7A CHRNA10 CIMIP2B CISH CLDN14
CLDN5 CLRN1 CMPK2 COL6A5 COMMD3 CRACDL CRB1 CREB3L3 CREB5 CS CTXN2 CXCL13 CXCL16 CYP4F3 DCLRE1B DEFB106B DEPP1 DMBX1 DRC12 DUXB EHF EIF2S3B EIF3A ENAM ERVW-1
ESR1 EVPL F7 FAM110A FAM167B FAM90A11 FBXW5 FCER1G FGF4 FKBP2 FMOD FOSB GALNT11 GLI1 GLIPR1L2 GLOD5 GLRA3 GNRH2 GRAPL GREP1 GUCA1C H2AL3 H4C14 HABP2 HOPX
IL19 IL9R INSL3 IRX4 ITGAD ITGAM ITGB7 KASH5 KCNK18 KCNMB4 KLRF1 KRABD1 KRTAP5-2 LCNL1 LHB LYZL6 MAG MB21D2 MKRN3 MOCS3 MPL MRO MUC13 MYO16 MYOCOS
NHLRC4 NPAS4 NPIPA3 NUPR1 NUTM2A NUTM2D NYX OLIG1 OR10A5 OR4D9 OR51M1 OR52A5 OR6B3 OR9A4 OR9Q1 OVOL3 OXT PAPOLB PCDHAC1 PCDHB13 PCDHGB4 PDRG1 PDZD9 PIGZ PKP1
PLA2G2F PLCZ1 PLK4 POF1B PPP1CC PPP1R3G PRXL2A PTGDR PTGER1 PTK6 RASSF10 RDH16 RELA RGCC RLN3 RNF39 ROBO4 RPL3L RSPO1 S100B SBNO1 SCIN SCN10A SCNN1A SDS
SEPTIN8 SERINC4 SERPIND1 SF3B2 SHCBP1L SHISA7 SHISAL2A SHMT2 SIM2 SKAP2 SLC26A9 SLC2A2 SLC45A2 SLC46A1 SLC5A7 SNAI2 SPAAR SPTA1 SQOR SST ST6GALNAC5 STK32A SULT2A1 SUPT20HL1 TAS2R1
TBX22 TEX53 TG TIPE2 TMEM164 TMEM243 TMEM260 TMEM86B TPRX1 TREML2 TRIM31 TRPM8 TSNARE1 TUBA3D UBE2Q1 UBE3A UCP3 UPK3BL1 UTS2R WAPL WNT9B YPEL4 ZAR1 ZAR1L ZIK1
ZMPSTE24 ZNF219 ZNF721 ZNF80 ZPLD1

Silenced gene: ZNF280D
